Organism: Homo sapiens
Source: Enrichr library LINCS L1000 Chem Pert
Set type: genes differentially expressed after treatment with a drug or compound
Resource: https://clue.io/

Up-regulated or higher (53):
AFF1, ANK2, APEH, CACNA1I, CCNF, COPZ1, CPD, DDX31, DR1, EPB41L1, EPS8L2, GPC4, GRIK1, GRM5, HAB1, HAVCR1, HSPG2, HTR2C, HTR3A, IDH3A, IFI44L, INPP5B, ITGA2B, ITGBL1, KCNF1,
KCNJ9, KCTD14, KDELR3, KDM6A, KLK10, KLK2, LSM5, MEAK7, NCKAP1, NEU2, NPR2, NPR3, NTS, NUP98, OGFRL1, P2RY2, PCMT1, PLA2G2E, PLCE1, PPIA, PPP2R5D, SRCAP, TDRD3, TJAP1, TNFAIP8,
WASHC3, XK, ZBTB24

Down-regulated or lower (37):
ANKRA2, APOC4, APOD, ARTN, ASGR2, ASH1L, BABAM2, BOLA1, BRCA2, CACYBP, CALCRL, CCL7, CDHR1, CYP1A1, CYP3A43, DCAF6, DDX19A, DDX27, DIAPH1, DOCK5, DRG1, ELK1, FAM13A, FAXDC2, FZD7,
GATA3, HLA-DRA, HLTF, LINC00588, NTRK2, NUP93, PMM2, RAB27A, SKIC2, ZNF839, ZSCAN12, ZYX

Gene list: CPC012 MCF7 24H-BRD-K52099002-10.0
